Organism: Homo sapiens
Source: Harmonizome dataset Tahoe Therapeutics Tahoe 100M Perturbation Atlas
Set type: drug perturbation
Association: gene-drug perturbation associations by differential expression of gene following drug perturbation
Measurement: gene expression by RNA-seq

Increased expression (100):
IGF2, SERPINA1, PLOD2, SERPINE1, DDIT4, INSIG2, CPE, TF, NDRG1, HSP90AB1, RPL37A, HSP90AA1, AHSG, HSPD1, RPS6, ERRFI1, ERO1A, SERPINA3, HIVEP2, DTNA, RBPJ, ID2, FHIP1A, PCBP2, VEGFA,
P4HA1, APOA1, RPL31, APOE, PDE8A, PABPC1, FTL, KMT2C, NEDD4L, PDIA3, GAPDH, GRK3, HSPH1, FAM13A, PLIN2, MYO6, ENO1, RYBP, RPL5, GBE1, BNIP3L, RPS3, ESYT2, KTN1, HELZ,
UBA6, WDR45B, FMNL2, RAB6A, DNAJB1, LDHA, RPS29, RPL11, KMT2E, RNF145, RPS13, SLC41A2, EIF1, KIF1B, ARID4B, GDF15, NGLY1, MBNL2, SPAG9, EGLN1, ZNF292, RPL7A, CAMK2N1, HSPA1A, NAMPT,
ADAM17, BIRC3, RNF19A, QKI, FBXO42, PPP1R13B, CRY1, BHLHE40, SRP54, SETD5, EPS8, MXI1, GOLGA4, EFNA1, GARS1, B2M, USP47, RPS8, RPS12, FAM162A, EEF2, AFDN, DSCAM, PSME4, OPTN

Decreased expression (100):
- FN1 (fibronectin 1)
- EHBP1 (EH domain binding protein 1)
- ITGA2 (integrin subunit alpha 2)
- GPC6 (glypican 6)
- MAML2 (mastermind like transcriptional coactivator 2)
- AKAP12 (A-kinase anchoring protein 12)
- DCBLD2 (discoidin, CUB and LCCL domain containing 2)
- PLCB1 (phospholipase C beta 1)
- NKD1 (NKD inhibitor of Wnt signaling pathway 1)
- APOB (apolipoprotein B)
- LRMDA (leucine rich melanocyte differentiation associated)
- FRMD5 (FERM domain containing 5)
- GPC3 (glypican 3)
- STAT1 (signal transducer and activator of transcription 1)
- SAMD4A (sterile alpha motif domain containing 4A)
- VCL (vinculin)
- SLC38A2 (solute carrier family 38 member 2)
- NPAS2 (neuronal PAS domain protein 2)
- TM4SF1 (transmembrane 4 L six family member 1)
- RNF213 (ring finger protein 213)
- TPT1 (tumor protein, translationally-controlled 1)
- PEG3 (paternally expressed 3)
- ITGAV (integrin subunit alpha V)
- ZBTB20 (zinc finger and BTB domain containing 20)
- SNTB1 (syntrophin beta 1)
- DSPP (dentin sialophosphoprotein)
- ATXN1 (ataxin 1)
- DST (dystonin)
- SPATS2L (spermatogenesis associated serine rich 2 like)
- GPAM (glycerol-3-phosphate acyltransferase, mitochondrial)
- ABTB3 (ankyrin repeat and BTB domain containing 3)
- RERE (arginine-glutamic acid dipeptide repeats)
- FARP1 (FERM, ARH/RhoGEF and pleckstrin domain protein 1)
- PTCHD4 (patched domain containing 4)
- RIGI (RNA sensor RIG-I)
- DOCK4 (dedicator of cytokinesis 4)
- CNKSR3 (CNKSR family member 3)
- FAT1 (FAT atypical cadherin 1)
- ITGB1 (integrin subunit beta 1)
- ROCK2 (Rho associated coiled-coil containing protein kinase 2)
- DNAH17 (dynein axonemal heavy chain 17)
- SVIL (supervillin)
- EGR1 (early growth response 1)
- LMCD1 (LIM and cysteine rich domains 1)
- GMDS (GDP-mannose 4,6-dehydratase)
- OSMR (oncostatin M receptor)
- RRBP1 (ribosome binding protein 1)
- BCL2L1 (BCL2 like 1)
- ZMYND8 (zinc finger MYND-type containing 8)
- EXT1 (exostosin glycosyltransferase 1)
- FOXP1 (forkhead box P1)
- ASPH (aspartate beta-hydroxylase)
- DDX5 (DEAD-box helicase 5)
- SRGAP1 (SLIT-ROBO Rho GTPase activating protein 1)
- PARP14 (poly(ADP-ribose) polymerase family member 14)
- IGF1R (insulin like growth factor 1 receptor)
- PITPNC1 (phosphatidylinositol transfer protein cytoplasmic 1)
- UBR4 (ubiquitin protein ligase E3 component n-recognin 4)
- SOX5 (SRY-box transcription factor 5)
- H1-0 (H1.0 linker histone)
- IMMP2L (inner mitochondrial membrane peptidase subunit 2)
- TMSB10 (thymosin beta 10)
- PTPRF (protein tyrosine phosphatase receptor type F)
- OSBPL10 (oxysterol binding protein like 10)
- NHSL1 (NHS like 1)
- KIAA1217 (KIAA1217)
- PARD3 (par-3 family cell polarity regulator)
- ANKRD1 (ankyrin repeat domain 1)
- LPP (LIM domain containing preferred translocation partner in lipoma)
- NRIP1 (nuclear receptor interacting protein 1)
- EIF2AK2 (eukaryotic translation initiation factor 2 alpha kinase 2)
- KRT23 (keratin 23)
- TMEM123 (transmembrane protein 123)
- TRIO (trio Rho guanine nucleotide exchange factor)
- ACTN4 (actinin alpha 4)
- PAWR (pro-apoptotic WT1 regulator)
- EIF4G3 (eukaryotic translation initiation factor 4 gamma 3)
- FAM107B (family with sequence similarity 107 member B)
- DLC1 (DLC1 Rho GTPase activating protein)
- TGFBR2 (transforming growth factor beta receptor 2)
- RASGRF2 (Ras protein specific guanine nucleotide releasing factor 2)
- EPAS1 (endothelial PAS domain protein 1)
- AGO2 (argonaute RISC catalytic component 2)
- RAPGEF5 (Rap guanine nucleotide exchange factor 5)
- LAMA4 (laminin subunit alpha 4)
- ATP10A (ATPase phospholipid transporting 10A (putative))
- ITPR2 (inositol 1,4,5-trisphosphate receptor type 2)
- VCAN (versican)
- SCN9A (sodium voltage-gated channel alpha subunit 9)
- A2M (alpha-2-macroglobulin)
- STK39 (serine/threonine kinase 39)
- MX2 (MX dynamin like GTPase 2)
- ARL5A (ARF like GTPase 5A)
- AK1 (adenylate kinase 1)
- ZNFX1 (zinc finger NFX1-type containing 1)
- FERMT1 (FERM domain containing kindlin 1)
- ITGB5 (integrin subunit beta 5)
- RUNX1 (RUNX family transcription factor 1)
- UBASH3B (ubiquitin associated and SH3 domain containing B)
- SIPA1L1 (signal induced proliferation associated 1 like 1)

Gene set: Oxaprozin_HepG2/C3A
Oxaprozin perturbation in HepG2/C3A cell line (Tahoe Therapeutics)
